BRD-K74305673_-666_HEPG2_6.0_h_10.0_um
Homo sapiens, Harmonizome dataset LINCS L1000 CMAP Signatures of Differentially Expressed Genes for Small Molecules

Set type: small molecule perturbation
Association: gene-small molecule associations by differential expression of gene following small molecule perturbation
Measurement: gene expression by L1000 assay

Increased expression (71):
- GPNMB (glycoprotein nmb)
- MT1X (metallothionein 1X)
- TSC22D2 (TSC22 domain family member 2)
- HES1 (hes family bHLH transcription factor 1)
- ATF3 (activating transcription factor 3)
- TNFSF10 (TNF superfamily member 10)
- HBEGF (heparin binding EGF like growth factor)
- MYC (MYC proto-oncogene, bHLH transcription factor)
- PDLIM5 (PDZ and LIM domain 5)
- CA2 (carbonic anhydrase 2)
- BRD4 (bromodomain containing 4)
- MT1F (metallothionein 1F)
- PDGFA (platelet derived growth factor subunit A)
- FOSL1 (FOS like 1, AP-1 transcription factor subunit)
- BTG1 (BTG anti-proliferation factor 1)
- SON (SON DNA and RNA binding protein)
- JUNB (JunB proto-oncogene, AP-1 transcription factor subunit)
- MAFF (MAF bZIP transcription factor F)
- BHLHE40 (basic helix-loop-helix family member e40)
- SEL1L3 (SEL1L family member 3)
- IER3 (immediate early response 3)
- BMP2 (bone morphogenetic protein 2)
- PLVAP (plasmalemma vesicle associated protein)
- EGR1 (early growth response 1)
- PER1 (period circadian regulator 1)
- KDM3A (lysine demethylase 3A)
- EVI2A (ecotropic viral integration site 2A)
- BTG2 (BTG anti-proliferation factor 2)
- EZR (ezrin)
- INHBA (inhibin subunit beta A)
- MT2A (metallothionein 2A)
- BIRC2 (baculoviral IAP repeat containing 2)
- FOSB (FosB proto-oncogene, AP-1 transcription factor subunit)
- JUND (JunD proto-oncogene, AP-1 transcription factor subunit)
- COL15A1 (collagen type XV alpha 1 chain)
- KDM6B (lysine demethylase 6B)
- DDIT4 (DNA damage inducible transcript 4)
- GEM (GTP binding protein overexpressed in skeletal muscle)
- ID2 (inhibitor of DNA binding 2)
- DDIT3 (DNA damage inducible transcript 3)
- CHIC2 (cysteine rich hydrophobic domain 2)
- FOXO3 (forkhead box O3)
- SIK1 (salt inducible kinase 1)
- LDLR (low density lipoprotein receptor)
- EREG (epiregulin)
- PLAT (plasminogen activator, tissue type)
- F11R (F11 receptor)
- SLCO4A1 (solute carrier organic anion transporter family member 4A1)
- S100A8 (S100 calcium binding protein A8)
- HERPUD1 (homocysteine inducible ER protein with ubiquitin like domain 1)
- SFRP1 (secreted frizzled related protein 1)
- MT1G (metallothionein 1G)
- TGFA (transforming growth factor alpha)
- CXCL9 (C-X-C motif chemokine ligand 9)
- VEGFA (vascular endothelial growth factor A)
- SERPINE1 (serpin family E member 1)
- ZFP36 (ZFP36 zinc finger CCCH-type)
- EGR3 (early growth response 3)
- FNDC3B (fibronectin type III domain containing 3B)
- MT1H (metallothionein 1H)
- PLOD2 (procollagen-lysine,2-oxoglutarate 5-dioxygenase 2)
- KLF9 (KLF transcription factor 9)
- PALLD (palladin, cytoskeletal associated protein)
- CCN1 (cellular communication network factor 1)
- KLF6 (KLF transcription factor 6)
- 1060P11.3
- RFC2 (replication factor C subunit 2)
- JUN (Jun proto-oncogene, AP-1 transcription factor subunit)
- SEC14L1 (SEC14 like lipid binding 1)
- DUSP2 (dual specificity phosphatase 2)
- HBP1 (HMG-box transcription factor 1)

Decreased expression (26):
- ADGRG2 (adhesion G protein-coupled receptor G2)
- AKR1C2 (aldo-keto reductase family 1 member C2)
- ATP9A (ATPase phospholipid transporting 9A)
- C6orf62 (chromosome 6 open reading frame 62)
- CKB (creatine kinase B)
- CPS1 (carbamoyl-phosphate synthase 1)
- DHRS2 (dehydrogenase/reductase 2)
- DPP4 (dipeptidyl peptidase 4)
- DPYSL2 (dihydropyrimidinase like 2)
- FHL1 (four and a half LIM domains 1)
- FKBP1B (FKBP prolyl isomerase 1B)
- HMGN3 (high mobility group nucleosomal binding domain 3)
- KDM5D (lysine demethylase 5D)
- LGALS3 (galectin 3)
- METTL3 (methyltransferase 3, N6-adenosine-methyltransferase complex catalytic subunit)
- MSH6 (mutS homolog 6)
- PAPSS2 (3'-phosphoadenosine 5'-phosphosulfate synthase 2)
- PLAC8 (placenta associated 8)
- PLEKHJ1 (pleckstrin homology domain containing J1)
- PTGER2 (prostaglandin E receptor 2)
- SLC39A8 (solute carrier family 39 member 8)
- SOX11 (SRY-box transcription factor 11)
- THAP11 (THAP domain containing 11)
- TSPAN8 (tetraspanin 8)
- TSPYL5 (TSPY like 5)
- WASF3 (WASP family member 3)
